# Atropine-2.3 mg/kg in Water-Rat-Liver-3d

Organism: Rattus norvegicus
Source: Enrichr library DrugMatrix
Set type: genes differentially expressed in rat or human cells and tissues after a compound
Resource: https://ntp.niehs.nih.gov/drugmatrix/

Up-regulated or higher (373):
Hsd17b2, Calm2, Dph3, Mrps9, Mrps25, Ndufb7, Herpud1, Srek1ip1, Hsd17b10, Sc5d, Ephx2, Clns1a, Psme2, Tusc3, Cyp2c22, Ywhah, Plg, Proc, Rps8, Rpsa, Psma4, Nr1i2, Cuta, Pdpk1, Hmgcs1,
C8b, Asgr1, Aifm1, Snrpb, Vwf, Timm23, Mst1, Pcbp1, Psmc4, Pgap2, Mrnip, Auh, Polg2, Ciapin1, Cib1, Vps25, Hexa, Acads, Dpys, Rbbp7, Atp5f1c, Pold4, Sec11a, Gjb1, Macroh2a1,
Uso1, Psma5, Gss, Hacd2, Lsr, Pemt, Washc3, Rbm8a, Gnpnat1, Tmbim6, F10, Hspbp1, Xirp1, Hsd3b7, Cela1, Smim14, Slc7a7, Ptgr1, Khk, Fads2, Cyp2c11, Akr7a3, Mpst, Stbd1, Psmd6,
Hoga1, Pnpt1, Gtf2b, Rnaset2, Acaa1b, Psmc5, Gclm, Use1, RGD1563521, Mpc1, Gpat4, Timm8a1, Agxt2, Cideb, Gsta2, Lamtor4, Cyp7a1, Mrpl18, Nme1, Myd88, Erlin1, Mrps12, Nfib, Glul, Msmo1,
Pebp1, Cyp2a2, Cdh1, Ndufa3, Rnd2, Snrnp25, Tardbp, Sds, Tyrobp, Ephx1, Arl1, Pdia4, Ppp1cc, Rbm25l1, Sult1a1, Fah, Rdh16, Alad, Itih4, Ankrd46, Ybx3, Fam98a, Psmb3, Cd302, Psmb7,
Pon1, Klkb1, Nlrp6, Tmem176a, Mtch2, Mmp14, Cldn3, Hspa8, Tmed9, Nptn, Pgam1, Pah, Hnrnpa1, Hnrnpf, Ltap1, Fmo5, Ung, Apoe, Gda, LOC685548, Psma6, Adhfe1, Clec4f, Coq3, Usp18,
Ipo7, Nipsnap1, Klf9, Prdx4, Rps5, Bex3, Larp4b, Mgmt, Ndufv2, Sdc2, Txnip, Cyp2e1, Mgst1, Lrpprc, Dram2, Slc38a3, Plau, Csde1, Ces1e, Creld2, Rpl18, Acat1, Plpp3, Fads1, Gstm1,
Ak2, Cyp2c6, Slc37a4, Slc27a2, Snrnp27, Rpl23, Hprt1, Fbxw5, Uqcrh, Papolb, SULT1C1, Shmt2, Enpp2, Urod, Mgat1, Sub1, Ssr2, Ndufb5, Hmgn1, S100b, Dynll1, Cyb5a, Itpa, Enpep, Jade1,
Sult2a1, Ddx27, Maob, Adi1, Adtrp, Psmg1, Arf4, Urah, Cyp2f4, LOC679725, Cdc42, Ces1c, Desi2, Haao, Cycs, Upb1, Ttc1, Cfi, Ca3, Ccdc47, Atp6v1f, Rpp14, Sparc, Utp3, Havcr1,
Comt, Mrps31, RGD1565157, Adh4, Acp2, Prkd3, Cyp1a2, RGD1564906, Emc3, Ufsp2, Spp2, Ppp1ca, Lipc, Cr1l, Msrb1, Glyatl2, Pfdn2, Papola, Rbp1, Ang, Fh, Ube2b, Eif2s1, Dynll2, Fbp1,
Polr2i, Cpq, Dnajc3, Rab29, Gstt3, Gucy1b2, Fkbp1a, Eif3h, Atp5f1a, Ndufs7, Decr1, Rpl39, Serp1, Copb2, Apcs, Gc, Rnls, Ap2m1, Vtn, Npm1, Uox, Scarb1, Idi1, Adh1c, Lamtor2,
Tram1, Rad23b, Nme3, C9, Mrps11, Rpl6, Fth1, Hadh, Aasdhppt, Scrn2, Psmc1, Atp5po, Cyp4f6, Arf5, RT1-Da, Pgrmc1, Abcc2, Osbpl9, Cyp51, Fmo1, Fam162a, Cltc, Nedd8, Tspan12, Apoa2,
Otc, Pdia3, Fabp7, Srsf11, Srp72, Creg1, Ccdc80, Timm13, Rnf181, Tbca, Igfbp3, Reln, Swi5, Gstp1, Mrpl27, Adprs, Aspg, Ctsc, Abhd8, Dstn, Il1rap, Sdcbp, Mpnd, Nqo1, Slc2a2,
Mat1a, Sod1, Wbp2, Ndufa5, Yipf5, Cnn3, Gys2, C4bpb, Kdelr2, Cox5a, Cpt1a, Ugdh, Ctsl, Bri3, Ak3, Fcf1, Snrpel1, Lypla2, Dsp, Cpn1, HSD3B, Snx3, Ugt2b15, Fgb, Hao2,
Amacr, Dusp7, Srsf5, Mtarc2, Rcl1, Slc10a1, Fabp1, Nipsnap3a, Serpind1, Bckdhb, Aif1, Prkag1, Alb, Unc50, Hspe1, Acsl4, Bzw1, Slc22a7, Fcgrt, Dnmt1, Mrpl43, Akr1c14, Sult1e1

Down-regulated or lower (227):
Abcb11 Abcc6 Acad8 Acadvl Acly Adora3 Adra2b Agpat2 Ahcy Akr1d1 Aldh3a2 Amfr Aox1 Apoa1 Apoa5 Apoc1 Apoo Araf Arap1 Arhgef19 Asgr2 Atp5mc1 Atp5mc3 Avpr1a Azgp1
Baat Banf1 Bkgd Bmal1 Bsg Btf3 C3 C5l1 Capn15 Carhsp1 Ccl6 Cdc50a Cdo1 Cebpa Cggbp1 Chmp5 Chst10 Clpx Cmbl Cmtr1 Cops9 Cp Cpb2 Cpeb4 Csrp1
Ctdsp1 Cth Cxcl12 Dapk1 Ddc Dgat2 Dhrs1 Dhtkd1 Diaph1 Dlc1 Dusp2 Dynlt3 Echdc2 Eef1b2 Ehhadh Ei24 Eif4g2 Ethe1 Faap24 Fahd2a Fam120a Fasn Fbxo9 Fetub Fyttd1
G0s2 Gamt Gbe1 Gckr Ghdc Gldc Glod5 Gnb1 Gnmt Grpel1 Hadhb Helz2 Hmga2 Hp Hrg Hsd17b6 Hspa5 Ibsp Icam1 Inhbe Insig2 Irf2bpl Isca2 Itih3 Katnbl1
Kcna2 Pnp Kmt2b Lage3 Ldha Ldhal1 Litaf LOC120101643 LOC302085 Lrp1 Mag Map2k5 Map4k3 Mcee Med1 Mgat3 Mmp2 Mrpl15 Mrpl16 Mrpl9 Mrps23 Mrps33 Mrps35 Mrps5 Myh9
Ndufb10 Ndufb8 Ninj1 Nlgn2 Nnt Notch2 Nptxr Nr1h3 Nrbp2 Nrep Orm1 Os9 Osgin1 Pabir1 Papss1 Papss2 Pck1 Pdia5 Pecr Perp Pgk1 Phb2 Pigr Pkdcc Pklr
Pnrc1 Pon2 Popdc2 Ppp1r14a Ppp1r3c Ppp4r3a Prdx1 Prelid1 Prodh1 Prodh2 Prph Pts Rab17 Ran Rarres2 Retsat RGD1561181 Rida Rnase4 Rnf8 Rpl10 Rpl10a Rpl12 Rps15 Rps17
Rps20 Sar1b Sars1 Scn4a Scp2 Sdhb Sec22b Selenbp1 Selenof Selenop Septin2 Serpina3m Serpina3n Serping1 Sert1 Shfl Sigmar1 Slc16a1 Slc19a2 Slc22a18 Slc25a25 Slc25a30 Slc38a2 Slco2b1 Slpi
Smad5 Snw1 Srd5a1 St3gal6 Stt3b Sumo3 Tacr1 Tars1 Tgoln2 Tmem205 Tmem223 Tmem97 Tpt1 Tsc22d1 Tsku Tst Txn1 UGT1A6 Uqcrc2 Usp38 Vegfa Vkorc1 Vps51 Vrk3 Wfdc2
Zfhx4 Znrf1
